# CPC019 MCF7 6H-BRD-K23282736-10.0

Organism: Homo sapiens
Source: Enrichr library LINCS L1000 Chem Pert
Set type: genes differentially expressed after treatment with a drug or compound
Resource: https://clue.io/

Up-regulated or higher (68):
- ADAR (adenosine deaminase RNA specific)
- ADCK2 (aarF domain containing kinase 2)
- AIF1 (allograft inflammatory factor 1)
- AKAP13 (A-kinase anchoring protein 13)
- ANK2 (ankyrin 2)
- AOX1 (aldehyde oxidase 1)
- APAF1 (apoptotic peptidase activating factor 1)
- APOE (apolipoprotein E)
- ARTN (artemin)
- ATF4 (activating transcription factor 4)
- AURKA (aurora kinase A)
- CA14 (carbonic anhydrase 14)
- CARMIL1 (capping protein regulator and myosin 1 linker 1)
- CCDC144A (coiled-coil domain containing 144A)
- CCL18 (C-C motif chemokine ligand 18)
- CCL5 (C-C motif chemokine ligand 5)
- CEBPD (CCAAT enhancer binding protein delta)
- CENPN (centromere protein N)
- CNDP2 (carnosine dipeptidase 2)
- COX7A2 (cytochrome c oxidase subunit 7A2)
- CTNNAL1 (catenin alpha like 1)
- DBP (D-box binding PAR bZIP transcription factor)
- DDX27 (DEAD-box helicase 27)
- DKFZP434A062 (uncharacterized LOC26102)
- DPYSL4 (dihydropyrimidinase like 4)
- DRD1 (dopamine receptor D1)
- EBNA1BP2 (EBNA1 binding protein 2)
- EHMT1 (euchromatic histone lysine methyltransferase 1)
- ERG (ETS transcription factor ERG)
- FTSJ1 (FtsJ RNA 2'-O-methyltransferase 1)
- FUBP1 (far upstream element binding protein 1)
- GAPDH (glyceraldehyde-3-phosphate dehydrogenase)
- GPRASP3 (G protein-coupled receptor associated sorting protein family member 3)
- GYG2 (glycogenin 2)
- H2BC21 (H2B clustered histone 21)
- HAVCR1 (hepatitis A virus cellular receptor 1)
- HMBS (hydroxymethylbilane synthase)
- HSD17B11 (hydroxysteroid 17-beta dehydrogenase 11)
- IFI44L (interferon induced protein 44 like)
- IGHM (immunoglobulin heavy constant mu)
- IMPG1 (interphotoreceptor matrix proteoglycan 1)
- JAG2 (jagged canonical Notch ligand 2)
- KAT7 (lysine acetyltransferase 7)
- KAZN (kazrin, periplakin interacting protein)
- KHDRBS3 (KH RNA binding domain containing, signal transduction associated 3)
- KRIT1 (KRIT1 ankyrin repeat containing)
- LAMB4 (laminin subunit beta 4)
- LOC100505650
- MTCL1 (microtubule crosslinking factor 1)
- NFATC3 (nuclear factor of activated T cells 3)
- NR0B1 (nuclear receptor subfamily 0 group B member 1)
- NR0B2 (nuclear receptor subfamily 0 group B member 2)
- NTRK3 (neurotrophic receptor tyrosine kinase 3)
- OPRM1 (opioid receptor mu 1)
- PGAM1 (phosphoglycerate mutase 1)
- PLS1 (plastin 1)
- PPAT (phosphoribosyl pyrophosphate amidotransferase)
- PRY (PTPN13 like Y-linked)
- PSMB10 (proteasome 20S subunit beta 10)
- RAB27A (RAB27A, member RAS oncogene family)
- RELB (RELB proto-oncogene, NF-kB subunit)
- RETREG2 (reticulophagy regulator family member 2)
- RPS6KB1 (ribosomal protein S6 kinase B1)
- RREB1 (ras responsive element binding protein 1)
- SLC26A1 (solute carrier family 26 member 1)
- TATDN2 (TatD DNase domain containing 2)
- TMT1A (thiol methyltransferase 1A)
- ZNF329 (zinc finger protein 329)

Down-regulated or lower (44):
- PTGDR (prostaglandin D2 receptor)
- CDC14A (cell division cycle 14A)
- SCYL3 (SCY1 like pseudokinase 3)
- CDT1 (chromatin licensing and DNA replication factor 1)
- APC2 (APC regulator of Wnt signaling pathway 2)
- BBS4 (Bardet-Biedl syndrome 4)
- RAB3GAP2 (RAB3 GTPase activating non-catalytic protein subunit 2)
- NOSIP (nitric oxide synthase interacting protein)
- HBB (hemoglobin subunit beta)
- H3C11 (H3 clustered histone 11)
- NRG1 (neuregulin 1)
- GJB5 (gap junction protein beta 5)
- DYRK1B (dual specificity tyrosine phosphorylation regulated kinase 1B)
- PKLR (pyruvate kinase L/R)
- FOXF1 (forkhead box F1)
- APMAP (adipocyte plasma membrane associated protein)
- OXA1L (OXA1L mitochondrial inner membrane insertase)
- KCND2 (potassium voltage-gated channel subfamily D member 2)
- DNAJC6 (DnaJ heat shock protein family (Hsp40) member C6)
- CCHCR1 (coiled-coil alpha-helical rod protein 1)
- CETN1 (centrin 1)
- ATP2B2 (ATPase plasma membrane Ca2+ transporting 2)
- CCT8L2 (chaperonin containing TCP1 subunit 8 like 2)
- ANKRA2 (ankyrin repeat family A member 2)
- PPIB (peptidylprolyl isomerase B)
- HAX1 (HCLS1 associated protein X-1)
- HLA-DRA (major histocompatibility complex, class II, DR alpha)
- ATP5PF (ATP synthase peripheral stalk subunit F6)
- PDE4DIP (phosphodiesterase 4D interacting protein)
- ZFAND5 (zinc finger AN1-type containing 5)
- EIF4E (eukaryotic translation initiation factor 4E)
- AP1M2 (adaptor related protein complex 1 subunit mu 2)
- BCAN (brevican)
- PPID (peptidylprolyl isomerase D)
- HMOX1 (heme oxygenase 1)
- SOX11 (SRY-box transcription factor 11)
- ASGR2 (asialoglycoprotein receptor 2)
- BTN3A3 (butyrophilin subfamily 3 member A3)
- CDC14B (cell division cycle 14B)
- B9D2 (B9 domain containing 2)
- IQCH (IQ motif containing H)
- PNMA2 (PNMA family member 2)
- ENPP1 (ectonucleotide pyrophosphatase/phosphodiesterase 1)
- HLA-DMA (major histocompatibility complex, class II, DM alpha)
